Organism: Homo sapiens
Source: Harmonizome dataset Carcinogenome Chemical Perturbation Carcinogenicity Signatures
Set type: small molecule perturbation
Association: gene-small molecule perturbation associations by differential expression of gene following small molecule perturbation
Measurement: gene expression by L1000 assay

Increased expression (1000):
RAP1GAP, FOXO4, PLA2G15, MCOLN1, GAA, ST3GAL5, GET1, WFS1, HMOX1, NUCB2, PTPN1, CASP9, SKIC2, LGMN, SPAG4, PHKG2, UBE2L6, POLD4, BNIP3L, DYRK3, DNM1, FGFR4, DFFA, CDPF1, IGF2R,
DNAJB1, SERPINE1, RMC1, KIF3B, TIMP2, KCTD5, H2BC21, YIPF1, RTN3, SNAP29, INSIG1, ANO10, TMEM50A, ALDOC, ISG15, TOR1B, FOS, CDK5RAP3, NXPH4, STAT1, STAT3, PRAF2, DHX16, SSBP2, TRIM37,
USP20, CDKN1C, GALNS, RNASE7, CEMIP2, GABARAPL2, MAST3, OCEL1, WDTC1, RAB3A, CCNA1, SPATA2L, GDI1, EGR1, MAP1LC3B, MKNK1, IDUA, HDAC5, MOSPD3, NOSIP, RTF2, WIPI1, RBKS, CUTA, TCFL5,
CLBA1, APLP1, ZC2HC1A, LCMT1, PDE6D, CYB5R5, INSR, WHR1, SENP2, ATF3, METRN, RING1, NPC1, TUBB4A, PLEKHO2, TRIM62, VPS11, SDC3, GCC1, ABCG1, GNAI2, VPS8, GNG7, MAOB, GMCL1,
APBB3, ASMTL, TESK2, ATG2A, VAT1, CARMIL1, AAMDC, KLHL26, CIRBP, FXYD7, GOLGA7, ADGRL1, PKIG, TM7SF2, STX5, UNC5B, FIG4, FOSB, ADRA2C, CERK, CYP17A1, COX7A2L, NIPSNAP1, ZNF589, VIPAS39,
PGPEP1, HSD3B2, GAL3ST4, RRAGC, ACTL8, RAB4B, THEMIS2, LDHC, PI4KA, PLPP6, MARCHF2, STIMATE, TLR5, SLC35E2B, ABHD6, SNIP1, TBC1D10C, CLDND1, STXBP1, SDF2, EFHC1, TMEM53, CDK5, MPPED1, SRP14,
SPSB3, ID2, FYN, RUBCN, RPS6KC1, ACTR5, PHF20L1, TBPL1, EPB41L2, SLC67A1, GSDMB, CHKA, SQSTM1, FAM117A, MRNIP, KCNMB4, TRIM45, CCS, STX1A, ZCWPW1, ACAD10, VPS39, EXTL2, CYP21A2, YJU2B,
AGBL5, LSM14B, BBLN, MTMR14, RBBP5, HSPA1B, PDZD7, FUBP3, EXOC3, DNAH3, RAB6B, TMEM132A, IFT20, GBX1, GNB5, CALCOCO1, AKR7A2, KCTD13, HLTF, COL21A1, TFDP2, DNAJB2, GNAZ, CDK19, INHA,
WDR19, PIK3R3, SLC25A44, NFS1, CIB2, ZNF331, IFT52, IFI6, ENAH, PAPSS1, IRF2BP1, PHC1, KDM6B, RAD17, KIF1B, NME7, TUBB2B, CCDC87, APBB1, GAGE8, FDXR, WASHC5, TSNAXIP1, PBXIP1, UNC13A,
DNAL4, CMTR1, TNRC6B, DDX27, AGO1, STX12, CHMP1A, NR4A3, HSPA1A, ROGDI, UBE4A, YPEL1, CCDC92, CTSA, PSMD2, JUND, KLK1, CLCN6, LMTK1, SYP, CLDN9, CALU, GOLGB1, KHDRBS2, ABCF3,
BSDC1, PIK3R4, IGFBP3, CCDC28A, PRSS23, CTSF, GRN, ULK1, TTLL1, C3AR1, ANKRD11, H2AC6, CSPP1, ERI3, CYB5R3, HECTD3, SLC25A4, IFT27, SYF2, ZFP36, ASAP3, OSBP, ZBTB22, CNNM2, GRB10,
FTSJ3, RRAGA, KIF5C, DDX24, CLTCL1, DKKL1, MFAP1, CEP131, SAP130, OTUB2, SMPD3, BCL9, CYB5R1, SALL2, YPEL5, NIT1, TEX2, BAHD1, YBX2, IRF7, ENO2, TPST2, FRAT1, CYP11B1, DLX2,
KATNB1, KCNJ5, HSD17B8, ZDHHC7, ITFG1, PPP1R16B, SH3GLB2, LRPAP1, PLCG2, YIPF5, MAP3K3, SLC25A20, CLEC16A, TRIB1, UAP1L1, KIAA0513, CRX, MAN1A1, AP3M2, SNTA1, HEATR6, CRK, NCOA3, ATP6V1E1, ASCL3,
LRRC36, EPHB6, PCBP3, SMIM29, SLC7A7, ZNF277, PHF1, SLC22A17, TCP11, SCAMP5, SPTBN5, LAMC3, NGFR, BBS9, ITM2C, WBP1L, VSIG2, ZNRF4, IFT81, DHX40, FYB1, TP53BP1, ATP6V1D, ATP4A, ZKSCAN3,
NAIP, SPANXB1, LRRN3, CETN1, GPR137B, MEGF8, PLA2G6, CACFD1, IL11, ALAS1, ETV5, WHRN, DCTN1, PIEZO2, NDRG3, WIPF2, OPLAH, COG4, PZP, KCTD17, ALX3, NCF2, USB1, INTS8, NQO2,
DMPK, TULP2, NDUFB5, AGER, TXNL4B, LMF1, GCC2, SLC9A3, CBX7, PPT1, LILRB5, STAT2, ACSBG2, SNAP23, GNS, ZER1, TMEM74B, ATP1B2, EIF4G3, MMAB, RENBP, BCORL1, ZNF280A, KLHDC4, ATG4B,
NRDC, SLC8B1, PIERCE1, IZUMO4, MSH5, TKTL1, ZFYVE26, NEO1, FSCN3, ARSA, TAF1C, ESS2, OSBPL9, NFIL3, SEPHS2, SSBP3, NPTXR, GSTA3, RNF5, NRCAM, TSPYL2, H1-2, NCALD, COL1A1, FBXO42,
RASL11B, FUCA1, SIN3B, MAPK3, KISS1, GRAP2, MC2R, SLC17A7, ATMIN, SERTAD3, TMEM135, KRT86, TSG101, PRAMEF12, ARHGEF18, PHF21A, CST4, RTL8C, GPR37L1, YIPF3, COLGALT2, COG2, TMEM59, PPP2R5B, PPFIA3,
FTO, UBXN7, PAMR1, SUGP1, MUC13, ACOT13, KIF21B, CHMP5, ZDHHC14, SLC8A2, PTPRF, MARK4, FBXO2, POLG2, ATP1B1, MAGEB2, NAA11, SPRING1, JARID2, CRYGB, PEPD, DNAH17, RASA4, ASB6, INTS11,
FNDC11, SERPINA5, RNF122, SMYD3, MAPK8IP2, DNAI1, SMPD1, PLD3, CHMP1B, ARL8B, TNFSF9, SH3BP4, TMEM59L, SPATA6, ZFAND3, UCP2, PLPPR2, ISYNA1, ARAP1, CTR9, OGA, DMWD, WDR45B, CUL7, CRYZL1,
TTLL10, HS3ST2, KLHDC10, TMEM127, RASAL1, INS, ZNF394, BSCL2, HADHB, AQP2, CHST12, ATP6V0B, KDM4A, PRDM14, DCAF13, VASH1, SMCP, SSTR3, CACNA1H, PFKFB3, SBDS, TSPY2, GLRX, TOP6BL, GOLGA8A,
NTS, NUDT2, SETD3, HEBP1, MYO5A, DAB2, ASIC4, IQSEC2, MEAF6, TRIM33, PLXNB3, KIAA0319L, SNED1, TXNRD1, MCCC1, NPL, MAP1B, WIPI2, GNAI1, PCYOX1L, SARAF, REG1A, CTF1, RRAGD, BEST1,
AMHR2, ABCC10, TMPRSS15, MAPK8IP1, NEDD9, LUZP4, CDK11A, CSRNP2, CST2, GALNT10, SIK2, STIM1, MALT1, BRD9, COL5A1, SNX6, G6PC2, AKR1A1, PPP1R11, KLHL24, BRINP1, DDX25, RGL2, TEX14, DSTN,
IL1RAPL1, TRAPPC6A, GPATCH2L, PCDH12, PCDH17, VAV1, RUNDC3A, PACS2, ACLY, TUFT1, KIF17, SYN1, GARRE1, HTR6, RSU1, TBXAS1, RPS6KA2, TRIM36, ABCA7, ZMIZ1, MAF, GTF2B, ZCCHC24, BAG6, MAPRE2,
FGD6, RAP1A, CEP250, DPF1, NTSR1, SPANXA1, SH3GL3, GM2A, BICRA, TM6SF1, RFPL3, OCA2, DIABLO, DHX57, SRCAP, GFRA2, PAOX, GDPD5, PFKFB2, TANC2, PREPL, TRAPPC14, HERC5, NECAP2, IRGQ,
SEC14L5, STX7, OTUD3, MC1R, DNAJC6, WNT16, SERPINI1, DNASE2, ITGA8, FCHSD2, FAM50A, RAB11FIP1, GNGT2, GOLGA8B, CEP104, TK2, PCMT1, TRAPPC9, VPS16, LMCD1, UBE4B, JAM3, AP1B1, SH3BP5, MAN2B1,
PSENEN, CADM1, ABHD8, NR5A1, FASTKD5, PHKA2, NR4A2, STX2, TRIB2, SH2D3C, RAB26, THY1, INPP5K, ARHGAP4, RBM4B, KYAT1, SPG11, CPLX3, FCHO1, ITIH4, CD3E, WNT4, GSTA1, NFKBIL1, MICALL2,
CEPT1, GSTM4, SPSB1, ARL3, SEPTIN6, CD101, TARS2, SCARB1, ATOSB, CYP11B2, MOCS1, RNF114, SYT13, ACOT7, ARID5A, TM4SF20, NOCT, ZCCHC14, EMX1, ADAP2, DBH, SS18L1, TRAM2, TFRC, KCNK3,
MOGAT3, NELFE, APOA4, BMP7, PRR36, CD40LG, ZMAT5, ZNF778, SERINC1, CBFA2T3, PWWP3A, RB1CC1, MRAS, BCAS3, IFFO1, ADARB2, ATP6V0D1, NXF3, TMEM8B, LZTR1, MACO1, SLC24A4, ABCD1, AMN, MAPRE3,
CORT, TTLL3, CATSPER2, MYLK, MBTPS1, GDAP1, ABCA1, NR0B2, PPP1R10, ZBTB40, HCCS, IL1RAPL2, CEBPE, CANT1, DGCR2, SCG3, LOC102723713, ALPG, KLHL21, TBXA2R, SCGN, CLCN7, SAP25, GALNT8, CRMP1,
SEMA5A, FAH, MNX1, NME3, CHGB, TEX13B, TYW2, SDK2, CPT2, PSMD4, IL21, ST8SIA5, FBXO46, MC4R, ARHGAP33, CD55, ADGRB2, PEX16, MYO16, PSG7, PELO, TRAFD1, HS2ST1, RHCE, PLAAT3,
EPHX1, AKAP4, ARFIP2, CNPY4, TAGLN, SOCS4, MIDEAS, KDM5A, UBN1, KCNQ1, CDIPT, FGD2, NKAIN1, BMP3, AP3S1, OBP2A, CDKL3, BCAS4, SLC30A3, HESX1, KLC3, MAG, SCPEP1, DNAJC4, VPS13B,
HRH2, EFNB3, EXOC2, TAF4B, C6orf89, AKR7A3, SLC68A1, LARS1, PEG10, GLO1, UVRAG, NISCH, DNAI4, HSPBAP1, HMGCL, CUX1, SSPN, ATP6V1C1, ODF2, GDAP1L1, TAC3, OSBPL2, RUNX3, ZPBP, AFF3,
PHOX2A, RGS10, RASSF2, LAIR1, VAMP1, REEP2, SPDEF, QARS1, RGPD1, RAB3B, PRAMEF13, STUM, SMURF2, PIM2, IER5, MXI1, CD22, CNTN2, CCL3L3, NR4A1, AHDC1, KDR, FRMD1, SUSD4, TRIM24,
MMD, KDM5B, EFHD1, PHF7, PRSS50, BABAM2, TM2D1, WDR70, IER3, LDLRAD4, SOX4, C2CD3, NAB2, PSMA5, RASA4B, ADCYAP1, TPSD1, IFNGR1, ICAM1, DXO, MTCH1, PLXNA3, ADAMTS5, MXD4, WFDC1,
LUM, WRAP73, SEMA6A, MARCHF3, RELB, TEK, CD37, COPG1, UBXN1, AGAP1, MCOLN3, KCTD20, SLC6A16, ZKSCAN1, CD4, CACNA2D2, MLF1, MYL10, TMEM35A, DGAT1, PMAIP1, ZNF446, LRIG2, CUEDC1, HCFC1R1,
P4HA2, KCNAB3, SLC36A1, HPCAL1, COL11A1, KIF1A, ORAI2, SSX2, ZNF536, PPME1, ABCB9, CST8, MMP24OS, RIPK1, FOXH1, HBP1, PIGT, ABCA2, CSNK1G1, LMAN1L, ARVCF, WDR26, CPTP, TMSB15B, ACD,
SLC26A6, SNAI1, EDIL3, GAS6, ZNF212, PRELP, SLC12A7, PTPRN, DGKD, DNAAF11, MC3R, DCUN1D2, PTP4A3, ALDOB, CTC1, GRM3, CLMN, TECPR2, ARID3B, PRR14, SLC50A1, FGF21, PDE1C, NOPCHAP1, HERC1,
CYSLTR2, TEAD3, AOAH, P3H1, PRUNE1, POFUT2, DUSP10, KIR3DL3, PCK2, TNFRSF13B, NRTN, LSR, KCNA2, WDR44, HUNK, ATG13, ADA2, PNPLA2, ANTXR1, SEMA6D, TRIM23, NAGK, TH, SSR3, PDIA2,
CA6, CDK5R2, TDRKH, EIF3H, ANKHD1, PALLD, SH2B3, IRF9, NDOR1, SLC35A1, HINFP, SEC22B, TTLL7, TLK2, ASB4, PYCR1, TLR7, EIF2B3, SSUH2, RTF1, LOC124900388, ZBTB48, SERINC3, APH1B, FAM168A

Decreased expression (1000):
DDIT4, PSMB8, CCNA2, SLC35F2, DCK, C1QBP, FOXM1, MAD2L1, KRT14, KIF4A, CDC20, KIF14, STAP2, S100A8, PLK1, KIF20A, UBE2C, CCNB2, PCBD1, ASPM, SUV39H1, CDK1, ADI1, MYC, TTK,
CDC25B, MICALL1, ELOVL6, BLCAP, POLE2, MYBL2, MRPL12, AURKA, TMEM109, HSPB1, NFKBIA, DEPDC1, DLGAP5, HMMR, MAK16, TACC3, KEAP1, DCTD, KIF11, CDCA3, ATF5, MSN, MGST2, NUP85, SQOR,
SPDL1, BIRC5, PRC1, HJURP, TLCD3A, TUBB6, CDCA8, HMGB2, FABP5, CENPA, TOP2A, FBXO5, SORBS3, PUS1, PGM1, FXN, SMAGP, DERA, SPAG7, SYNE2, CEP55, MCM3, KIF15, ZWINT, MRPS7,
TCERG1, WDR43, NOP16, CRTAP, PBK, POLA2, PUF60, INPP1, CDK4, SHCBP1, YARS2, SYPL1, NSMAF, FOSL1, CHEK1, RACGAP1, MORC3, MRPL58, DNAJC9, FHL2, FGFBP1, KIF23, TIMM9, LBR, ACOD1,
EXOSC8, CDCA4, TPX2, HOXA10, NCAPH, TSEN2, MSRA, TRIP13, STMN1, SPC25, MRPL15, LPGAT1, BASP1, ZNF274, HSPD1, BMAL2, NDC80, ARHGEF5, CHEK2, NEIL3, CLN6, KIF18B, LMNB1, KRT5, MAP4K4,
MCM9, STAT6, MPZL2, CBR3, HOXA10-HOXA9, ABCE1, SNRPE, DNM1L, UQCR10, TFDP1, MELK, GTSE1, SRMS, PPRC1, NRIP1, KANK1, YEATS4, KIF18A, NFKB1, ACOT2, HNRNPM, TM9SF3, ERCC6L, INPP4B, GAR1,
CKS1B, DBF4, MCM5, TROAP, AURKB, FASN, H2AZ1, S100A2, PPP3CC, HSPE1, SMC4, PSMG1, PPP1R14B, VBP1, MKI67, AIMP1, PTPN20, RAN, TSPAN4, FANCI, IMP4, NAT10, RFX7, IGFBP7, HMGB1,
ANP32B, IRAK1, SESN1, DEK, CCNB1, EFHD2, TIMM13, SNRPF, CENPM, PIMREG, CDKN3, SNRPA1, MTHFD1, AIMP2, RPN1, RAD51AP1, ASCC3, PFN1, SENP6, PSMB6, SREK1, COL17A1, KRT6A, XPO1, UPP1,
SRSF2, ANXA1, TMPO, PKP3, EIF5, SIAH2, IVL, CSK, ST20-MTHFS, DKC1, LSM7, PSMA3, IGFBP6, NMI, METTL1, KATNBL1, HOXA7, ACOT9, IARS1, IFRD2, HSPA8, MLLT11, ANXA7, MRPS35, PRPF38B,
GJB5, CAPN15, NCAPG, SNRPG, CASP8AP2, SPAG5, ANP32E, MCRS1, GINS1, CDK6, MRPL3, TIMM23, LSM3, CTAGE8, ERAP2, FBXL4, GLOD4, BORA, SPRR1A, NEK2, GNL3, CYREN, FIRRM, DDX54, ECT2,
TMED3, COA3, CDK7, YKT6, NUP54, TK1, GADD45GIP1, DHRS7, MRPS16, PARP2, PRMT1, TGFBR2, EIF4E, SNRPA, REV1, VRK1, DCAF17, NIT2, IFITM3, MLST8, BAZ1A, UBXN8, NNT, SOAT2, PPP4R1,
PLK4, TNIP1, LSM5, MZT2B, HNRNPA2B1, WDR74, ZFP30, POLK, CCNF, CRCT1, DNAJC15, PCNA, HNRNPAB, PFAS, CTSL, GPSM2, IL1RN, SCRN1, DTYMK, NDUFB2, NUDT15, MINDY1, TARBP2, WDR82, ANXA3,
ESRP2, CDK2AP1, GTPBP8, GEMIN4, MRPL23, SYNCRIP, BCS1L, PGAM4, ADH5, MBNL1, CAPN2, LOC128966597, RXYLT1, FERMT1, BCHE, PLEKHJ1, LRIG1, WDR18, SINHCAF, TEX10, TMBIM1, SPRR1B, DUS1L, ISOC1, PYGL,
PROCR, ZCCHC10, PLP2, CDKN1B, H2AX, MRTO4, PA2G4, RAB25, GINS3, HIPK3, MRPL46, DAZAP1, CKS2, RAPGEFL1, PTBP1, SPRY2, CCDC59, PALB2, FIS1, CKAP2, CNDP2, MRPS2, BRIX1, SRSF3, NETO2,
NOL8, LAMB3, ANAPC1, ATAD2B, SKA1, PSMC6, BANF1, TSKU, NCAPG2, NOC3L, NDUFAF4, BCAP29, CCNC, SRSF7, METTL4, TMEM267, NME1, MAPKAPK5, KLF5, DONSON, SLC39A1, NUCKS1, DNAJA3, ALDH3A1, CDT1,
PRMT5, VANGL1, IL1A, PLSCR1, FAM216A, BARD1, BAG3, RAD23B, HMGN2, FEN1, PHF11, KCTD9, TNNI2, POLR3E, IL18, RCN1, HNRNPA3, GSTO1, CUL1, CENPN, DARS1, ASF1B, ITGAE, MRPL19, MMP14,
IFIT5, TEAD4, RFC3, CNOT9, PAICS, ARHGAP11A, PCLAF, ARHGDIB, TDP1, HEATR3, PES1, SH2D4A, GPR87, REEP5, DPH2, NHP2, PRRG4, SSBP1, ASAP2, SEH1L, MCM10, PLOD3, CLIP1, LAMC1, SERPINH1,
FPGS, PTPN9, HDAC2, PARPBP, ADGRE5, DDX56, TCEAL1, MST1R, LRP10, RPIA, TSPAN6, GTF3A, PTGES3, PHF2, HIGD1A, TOMM6, PDLIM2, S100A6, PITX1, PTS, C2CD2, CRYBG1, PTK6, TSPO, STAG2,
RRP7A, CLCA2, VRK2, ARL6IP1, RAB27A, YAF2, CNPY2, CENPE, MANEA, PUS7L, ORC6, LAD1, COTL1, HNRNPH3, PLS3, WDR12, MAPK1IP1L, CASP3, CENPU, EOGT, TIPIN, HOXA1, POLR3D, HLF, TGM1,
SPPL2A, VDAC1, SMYD5, KRT6B, NIP7, MCMBP, NT5E, PYROXD1, DDX28, ERO1A, PCF11, ST6GALNAC2, PSMG2, CTDNEP1, CUL4A, CD320, TMSB4X, FHIP2B, ENOPH1, TWF1, TMEM33, TMPRSS11E, TRMT11, YJU2, CCNT2,
HDGFL3, HPS6, FASTKD2, RRN3, PON2, NDC1, HPRT1, LAMB1, EMC6, SLC25A13, RAB33B, MGMT, IBTK, DNMT1, FABP4, NOP14, MANSC1, CDKN2AIP, BUB1, CASD1, PRDX4, KRT13, NOL11, FNBP4, HNRNPDL,
SPINK5, HERC6, UBP1, ERAL1, TMOD3, UBA3, TMEM11, ACY1, CMPK1, CENPI, PTTG1, ELOVL1, TRIP6, CSTA, NXT1, GMFB, BRCA1, MRPL24, MZT2A, C2CD5, FAM174C, PDCD5, PLAGL1, CAND1, STX17,
SLURP1, LCAT, PMF1-BGLAP, EMG1, UBE2E1, UMPS, SLCO1B3, PAXIP1, CCT3, OVOL2, MDFIC, MYDGF, EPCAM, VWF, SMNDC1, PAM16, SUCLG2, RBPMS, SNX5, SLC35B1, HNRNPK, TCHH, BHLHE40, SFRP1, GSAP,
HAUS7, ST14, MPDU1, DDX39A, CMAS, MCM7, CBLL1, FAT2, SUMF2, HMOX2, RYR1, ANGPTL7, KLF2, PSMA4, ALDH1A3, RPAP3, KRT16, MRPL11, SLK, TASOR2, NDUFC1, PTPN3, FOXD1, GPX3, INAVA,
TRA2B, ADGRA3, THAP4, TCOF1, IPO7, PRCC, DNAJB14, TCEAL4, IDE, CTPS2, CCDC91, AK6, RCC1, RABGGTA, ZWILCH, DDX23, NUP205, RBM14-RBM4, KLK10, OXCT1, TAF1D, SLC25A2, FLNB, EIF6, TRMT13,
AKAP8, FCER1A, TJP2, THAP10, EZH2, WTAP, MED28, MRPL9, TMX1, NPM3, ANKRD10, PTMA, GINS2, BNC1, RCC1L, CCDC86, FJX1, EIF4ENIF1, ASPSCR1, SH3YL1, CLUH, GABPA, KIFC1, CHAF1B, NAT9,
SPRR3, LOC102724594, AEN, ZMYND11, GJB3, DSG2, SRPRB, S100A14, HINT1, SMC5, ZFX, GMPPB, PSRC1, CCN6, FLOT2, DSG3, HMGA2, RRS1, PLAC8, PNN, TUBGCP3, SNRPB, OGFRL1, TP53, REV3L,
MED16, MYOF, MRPL17, CCL19, SCMH1, ESRP1, CSE1L, POGK, FKBP11, CENPF, THUMPD2, REEP4, EVPL, PDE3B, TNIP2, RBMS1, CNBP, LDHB, MED21, PPP2R2A, P2RY2, OIP5, SLC2A4RG, TMEM43, ADCY8,
MOK, DNAJC5, ARHGDIA, DZIP1, DTL, ARMC6, MYH6, SLTM, RPL36AL, PTGES, MTHFD2, MYO5C, PPARG, SLC35D2, CCT2, PSMD14, MTO1, APOBEC3A_B, TOP2B, CCT8, SYNM, SLC9B2, ZNF282, REXO2, LYPLA1,
GBE1, SMPD4, SPTLC1, NUP62, FASTKD4, NLE1, RBX1, ARFGAP2, U2SURP, UCK2, RFWD3, DPP3, PAGR1, TACC2, GPRC5A, CRYAB, LYZ, DCLRE1A, NKG7, EPHA2, VPREB1, PPIF, MTG1, ARMCX5, JADE2,
ALG5, RRM2, HAUS4, DDB2, RAI1, NELFB, ATAD2, APOBEC3C, MARCHF7, UCHL5, RBL1, CDC6, MDFI, SNRPD2, IFITM2, TSR1, TFAM, TRAF1, NUDT1, LIN7C, PDSS1, POMK, DHFR, NME4, SNUPN,
ELAC2, PPP1CB, CEBPD, EHHADH, SF3B3, NPR2, MT1H, SPARCL1, S100A10, RPL39L, HDDC2, LTBR, TRMT5, RMI1, GEMIN2, TMPRSS11D, CSRP3, CASQ2, GTPBP6, KRT7, B4GAT1, NAA15, TSPAN1, SPHK1, USP7,
KRT17, NIBAN1, TIMM8B, ERH, KCNK1, GGH, CCDC88C, LSM2, PLIN1, TMEM243, ITGA5, CD81, MRPS34, DUOX1, URGCP, TFCP2L1, FASTKD1, ZDHHC24, PPIB, HNRNPD, RNPS1, DIAPH1, GALE, RHBG, MCTP2,
GIN1, MRPL39, GCFC2, BCLAF1, CD63, STYK1, ACTN1, KRT18, KRT15, PLS1, RANGRF, SSB, TMED5, HNRNPF, KRR1, NDUFA13, CYCS, REXO4, UFC1, ABT1, CAB39, PRRG2, TRIM22, COL4A2, SUCLA2,
HIRIP3, CTPS1, CDC25A, TUBGCP4, FXYD5, SLC16A7, SEPTIN7, DSN1, NEMP1, ATP5MC3, CHAF1A, CCT4, NTHL1, ARTN, KLK5, CCT7, RIOX2, AK4, SMYD2, GSTT1, HAS2, NOP2, CLASP2, BUB3, LY6E,
CROT, ALDH18A1, ECHDC1, EIF4H, LPL, PTCD3, NUP42, AKR1D1, CDC42SE1, PUM3, USP1, APOL6, MYL11, LANCL2, CRNN, CNIH4, TRIM28, SETD1B, ARHGEF2, BOP1, TRMO, ITGB5, DCPS, KANSL2, PGAM2,
COX6A2, WEE1, MYH2, RBM10, ERBB2, TP53I3, TGDS, MT1F, NCKAP1, GOLGA4, TXNDC9, HOXB9, LOC124905557, FKBP10, CLPP, PHKA1, ENG, PUS7, MAP3K6, TNKS2, CCT6A, UTP20, ITGA6, PSTPIP2, ERLIN1,
SRP9, HMGB3, RPA3, MAGOHB, SMPX, SRC, MTPAP, CD34, TIA1, EGLN1, POLE3, TMSB15C, PFKP, HSD17B12, ECM1, NUP107, JMJD1C, SELENOT, HMGN1, CDK8, PRPF8, SET, RASSF1, ENO3, ZC3H7A,
RPP30, HACD2, DNAJC2, PPP2R1A, GOSR1, SEC61A1, SMAD3, CASP4, TPM3, NUP58, ITGB6, SLC43A3, AQP3, PTPN13, MT1E, PARVB, MYH7, MT1G, NSD2, LIPT1, PDCL3, KLHL3, UXT, MRPL18, OXSM,
COQ3, ADIPOQ, HMGCS1, WSB2, TPBG, COL4A6, ARPC1B, ERI2, ACAA1, LY75-CD302, MYL1, SUZ12, HELLS, ATP5ME, AMMECR1, TMT1A, SETMAR, KIF22, TBC1D2, CPEB3, LARP4, PPL, GFUS, CTDSP1, MTMR2

Gene list: CRCGN015_MCF10A.TP53.M_24H:K09
trichostatin-a 1.11 um perturbation at 24 h in MCF10A.TP53.M (Carcinogenome)
